Set: LJP006 HA1E 24H-withaferin-a-3.33
Species: Homo sapiens
Database: Enrichr library LINCS L1000 Chem Pert
Set type: genes differentially expressed after treatment with a drug or compound
Resource: https://clue.io/

Up-regulated or higher (178):
HGF, IRF6, GPRASP1, FOS, PRKAR2B, A2M, DHRS3, KRT23, HERPUD1, TOX, SYK, H1-2, OSBPL10, PLVAP, KRT5, EMX2, KLK10, PIK3CA, FCGBP, EGR1, MT1F, CSTA, TRAF4, ANGPTL2, CD200,
CD163, RGS16, SUPV3L1, TMEM70, SPRY1, RNASET2, AZGP1, GPNMB, EXPH5, CITED2, SCGB2A1, BTG2, CHAC1, DUSP5, RCAN2, LPAR6, HSPA6, SST, S100P, HSD17B2, H2BC5, MMP1, ADM, IL1B, SAT1,
LYZ, HLA-DQB1, JUNB, RNASE1, TNFRSF21, CXCL10, RNASE6, GADD45B, TRIM2, VWA5A, PROM1, ID1, ID2, HMOX1, ASRGL1, ADIRF, TERT, FMOD, GJA1, DCN, TRIM36, HMGA1, HLA-DQA1, HES1, IER2,
TNFSF10, ISYNA1, EDN3, HSPA1A, IGL, CA2, OLFML1, CDC50B, CDK5R1, S100A8, HBB, NR4A2, MEF2C, MNDA, MAFF, SPRY4, CD93, SCGB1D2, RGCC, ZNF423, FCGR1BP, NT5E, TRIB1, H2BC21, CD83,
KRT19, DLK1, CFB, BAMBI, FOXF2, SERPINF1, PLA2G4A, COL3A1, FEZ1, ITM2A, IER5, ETHE1, FRZB, RGS5, JUP, PEG3, NR4A1, MUC5B, SULF1, KCNJ2, CRABP1, TMEM158, GPM6B, BLNK, CD40,
SERPING1, MUC2, RGS2, PPP1R15A, DENND1B, CHST1, SPARCL1, SCGB2A2, FKBP1B, ZNF331, DDIT3, EFNA1, DUSP6, VTCN1, ST18, EMP1, SPON1, LTF, SPDEF, PARM1, PTGER4, FGL2, DUSP1, ATF3, KLF4,
SCG5, FXYD6, DNAJB1, PTPRN2, CD69, TFAP2A, MT1M, FUT1, LYN, DUSP2, FOSB, LY6H, CXCR4, TMEM35A, MS4A12, MMP9, ID3, LOC100505650, HSPH1, H2BC8, CD14, ZFP36, SLC2A3, GAD1, CPE,
FXYD3, PRKX, SERPINA1

Down-regulated or lower (58):
- CA12 (carbonic anhydrase 12)
- DAG1 (dystroglycan 1)
- GLIPR1 (GLI pathogenesis related 1)
- EMP3 (epithelial membrane protein 3 (MAM blood group))
- GOLGA8A (golgin A8 family member A)
- GALNT2 (polypeptide N-acetylgalactosaminyltransferase 2)
- MBNL1 (muscleblind like splicing regulator 1)
- NOTCH2NLA (notch 2 N-terminal like A)
- SCD (stearoyl-CoA desaturase)
- CYP1B1 (cytochrome P450 family 1 subfamily B member 1)
- DHCR24 (24-dehydrocholesterol reductase)
- FLNA (filamin A)
- LRIG1 (leucine rich repeats and immunoglobulin like domains 1)
- HOXC6 (homeobox C6)
- LAMP2 (lysosome associated membrane protein 2)
- SFRP1 (secreted frizzled related protein 1)
- RASA1 (RAS p21 protein activator 1)
- PLOD2 (procollagen-lysine,2-oxoglutarate 5-dioxygenase 2)
- NNT (nicotinamide nucleotide transhydrogenase)
- ERO1A (endoplasmic reticulum oxidoreductase 1 alpha)
- CALU (calumenin)
- LAPTM4B (lysosomal protein transmembrane 4 beta)
- ARPP19 (cAMP regulated phosphoprotein 19)
- NRIP1 (nuclear receptor interacting protein 1)
- ALCAM (activated leukocyte cell adhesion molecule)
- ABAT (4-aminobutyrate aminotransferase)
- MAGED1 (MAGE family member D1)
- GOLGA8B (golgin A8 family member B)
- ARL6IP5 (ARF like GTPase 6 interacting protein 5)
- ABCC5 (ATP binding cassette subfamily C member 5)
- NR3C1 (nuclear receptor subfamily 3 group C member 1)
- NEK7 (NIMA related kinase 7)
- EFEMP1 (EGF-like fibulin extracellular matrix protein 1)
- SERPINE2 (serpin family E member 2)
- TIA1 (TIA1 cytotoxic granule associated RNA binding protein)
- TGM2 (transglutaminase 2)
- UCHL1 (ubiquitin C-terminal hydrolase L1)
- CDH2 (cadherin 2)
- USP48 (ubiquitin specific peptidase 48)
- LRBA (LPS responsive beige-like anchor protein)
- KDELR3 (KDEL endoplasmic reticulum protein retention receptor 3)
- BNIP3L (BCL2 interacting protein 3 like)
- ABHD2 (abhydrolase domain containing 2, acylglycerol lipase)
- PALLD (palladin, cytoskeletal associated protein)
- TNS1 (tensin 1)
- SEC23A (SEC23 homolog A, COPII component)
- UGCG (UDP-glucose ceramide glucosyltransferase)
- COL5A1 (collagen type V alpha 1 chain)
- ENO1 (enolase 1)
- HOXA5 (homeobox A5)
- GREM1 (gremlin 1, DAN family BMP antagonist)
- LOX (lysyl oxidase)
- SKIC2 (SKI2 subunit of superkiller complex)
- IL6ST (interleukin 6 cytokine family signal transducer)
- NFIB (nuclear factor I B)
- DPYSL2 (dihydropyrimidinase like 2)
- NOTCH2 (notch receptor 2)
- KLHL9 (kelch like family member 9)
